# Rucaparib (phosphate)_H4

Organism: Homo sapiens
Source: Harmonizome dataset Tahoe Therapeutics Tahoe 100M Perturbation Atlas
Set type: drug perturbation
Association: gene-drug perturbation associations by differential expression of gene following drug perturbation
Measurement: gene expression by RNA-seq

Rucaparib (phosphate) perturbation in H4 cell line (Tahoe Therapeutics)

Increased expression (100):
COL6A3 IGFBP3 NDRG1 FAM13A FN1 MDM2 FTH1 RPS8 VEGFA AHNAK KCNMA1 TRIO SERPINE1 EIF4G2 SBF2 RPL28 RPL35A EGFR HLA-A COL5A1 HIPK2 AKAP12 DST ANXA2 CANX
CADM1 SLC2A1 HLA-B TGFBI GDF15 HYCC1 BNIP3 TMED9 FNIP1 CALR GRB10 FLNA LPP HLA-C INHBA RPL13A MAD1L1 RUNX1 P4HA1 NAV2 TNS3 OR51B5 STK17A HOOK2 HNRNPA2B1
SLC6A6 ITGA5 LCORL TNKS ANLN HDAC9 ZNF841 PDIA4 RABGEF1 ERRFI1 BHLHE40 RPS3 PTCHD4 MBNL1 NAV1 ATF4 SPAG9 CDK13 GFPT1 GNPDA1 SEMA5A BACE2 MACF1 CNOT2 SEC31A
CTSB MBD5 PTPRM EIF4H CALD1 KDM3A DDIT4 RACK1 ITGB3BP LRRFIP1 HM13 SAMD4A SQSTM1 MYH9 ZNF292 AK1 FAM219A IGF2 ZNF395 FOXJ3 PPP1R15A TTC3 P4HB ITPR1 ERC1

Decreased expression (100):
FTL GAPDH VIM TMSB10 LDHA PKM HSP90AB1 EGR1 SEMA3A ASPH UBC TXNIP RPLP1 PHLDA1 HSP90AA1 KTN1 VCL TPM4 PLOD2 YWHAZ PTMA TUBA1B NAMPT JUN POTEF
HSPA5 VMP1 VDAC1 RTN4 ADAM9 CALM2 TIMP1 TXNRD1 TAGLN2 S100A10 WWTR1 CBX3 TAPBP TAX1BP1 CALM1 ETV1 GLG1 CCT6A GLIS3 IL6ST SRSF11 HMGA1 ZSWIM6 TNPO1 MCL1
RPL4 IGF2BP3 TAF7 CENPF GPX3 PDIA3 MARCKS TUBB UQCRQ TOP1 NFE2L2 DDX17 IGFBP5 SEL1L SLC38A2 WASF2 PTPN14 RPL31 NRDC SERINC3 ANKRD50 LOC112694756 ATP2B1 RNF145 EIF1
DIAPH1 EDIL3 PCBP2 CLIC4 PALLD MSN KPNA4 PDE4D RNF11 SKAP2 PDLIM5 KYNU COPB2 EIF2AK1 PERP SAMD9 GNAS CD44 RHOBTB3 NIBAN2 IER2 RICTOR ANKRD28 EIF4A1 CA9
